# CRCGN014_HEPG2_3H:P13

Organism: Homo sapiens
Source: Harmonizome dataset Carcinogenome Chemical Perturbation Carcinogenicity Signatures
Set type: small molecule perturbation
Association: gene-small molecule perturbation associations by differential expression of gene following small molecule perturbation
Measurement: gene expression by L1000 assay

1-amino-2,4-dibromoanthraquinone 25.0 um perturbation at 3 h in HEPG2 (Carcinogenome)

Increased expression (22):
- MAP7 (microtubule associated protein 7)
- STXBP2 (syntaxin binding protein 2)
- INPP4B (inositol polyphosphate-4-phosphatase type II B)
- SMARCD2 (SWI/SNF related BAF chromatin remodeling complex subunit D2)
- PPARG (peroxisome proliferator activated receptor gamma)
- UBQLN2 (ubiquilin 2)
- SLC27A3 (solute carrier family 27 member 3)
- P4HTM (prolyl 4-hydroxylase, transmembrane)
- GSTZ1 (glutathione S-transferase zeta 1)
- CSK (C-terminal Src kinase)
- DDX42 (DEAD-box helicase 42)
- VGLL4 (vestigial like family member 4)
- E2F2 (E2F transcription factor 2)
- CEP57 (centrosomal protein 57)
- RPS6KA1 (ribosomal protein S6 kinase A1)
- RRS1 (regulator of ribosome synthesis 1)
- NUP133 (nucleoporin 133)
- SSBP2 (single stranded DNA binding protein 2)
- GPATCH8 (G-patch domain containing 8)
- SFTPB (surfactant protein B)
- CARHSP1 (calcium regulated heat stable protein 1)
- TESK1 (testis associated actin remodelling kinase 1)

Decreased expression (21):
LDHD, ZNF586, TLR4, PRPF4, ITGB1BP1, PCNA, TARBP1, SLC5A6, DNTTIP2, ITFG1, FBXL12, RFC2, RAI14, GET1, CCNB2, EIF5, C3AR1, SNX11, ASAP2, OXA1L, FERRY3
